Gene list: BRD-K11911061_-666_MCF7_6.0_h_10.0_um
Species: Homo sapiens
Database: Harmonizome dataset LINCS L1000 CMAP Signatures of Differentially Expressed Genes for Small Molecules
Set type: small molecule perturbation
Association: gene-small molecule associations by differential expression of gene following small molecule perturbation
Measurement: gene expression by L1000 assay

Increased expression (35):
- 1060P11.3
- AGTR1 (angiotensin II receptor type 1)
- AKAP12 (A-kinase anchoring protein 12)
- CCL18 (C-C motif chemokine ligand 18)
- CD163 (CD163 molecule)
- CFB (complement factor B)
- CRIP1 (cysteine rich protein 1)
- CYP51A1 (cytochrome P450 family 51 subfamily A member 1)
- DCLK1 (doublecortin like kinase 1)
- DDIT4 (DNA damage inducible transcript 4)
- DNAJC12 (DnaJ heat shock protein family (Hsp40) member C12)
- DUSP4 (dual specificity phosphatase 4)
- F13A1 (coagulation factor XIII A chain)
- GAS1 (growth arrest specific 1)
- HMGCS1 (3-hydroxy-3-methylglutaryl-CoA synthase 1)
- IFITM2 (interferon induced transmembrane protein 2)
- IFITM3 (interferon induced transmembrane protein 3)
- INSIG1 (insulin induced gene 1)
- KRT7 (keratin 7)
- MAGEA3 (MAGE family member A3)
- MAGEA6 (MAGE family member A6)
- MARCKS (myristoylated alanine rich protein kinase C substrate)
- NFKBIA (NFKB inhibitor alpha)
- NPY1R (neuropeptide Y receptor Y1)
- PDE4B (phosphodiesterase 4B)
- PNMA2 (PNMA family member 2)
- RARRES1 (retinoic acid receptor responder 1)
- SEL1L3 (SEL1L family member 3)
- SYT1 (synaptotagmin 1)
- THBS1 (thrombospondin 1)
- TNFAIP2 (TNF alpha induced protein 2)
- TPBG (trophoblast glycoprotein)
- TRIB3 (tribbles pseudokinase 3)
- VCAN (versican)
- WDTC1 (WD and tetratricopeptide repeats 1)

Decreased expression (15):
- MRPL19 (mitochondrial ribosomal protein L19)
- PLS3 (plastin 3)
- WNT5A (Wnt family member 5A)
- TXNDC9 (thioredoxin domain containing 9)
- BTG3 (BTG anti-proliferation factor 3)
- LYPD1 (LY6/PLAUR domain containing 1)
- EMP2 (epithelial membrane protein 2)
- KLK11 (kallikrein related peptidase 11)
- TRA2A (transformer 2 alpha homolog)
- NQO1 (NAD(P)H quinone dehydrogenase 1)
- SUPV3L1 (Suv3 like RNA helicase)
- VAMP8 (vesicle associated membrane protein 8)
- SDC2 (syndecan 2)
- GJA1 (gap junction protein alpha 1)
- PIR (pirin)
